Organism: Homo sapiens
Source: Enrichr library LINCS L1000 Chem Pert Consensus Sigs
Set type: genes differentially expressed after treatment with a drug or compound
Resource: https://maayanlab.cloud/sigcom-lincs/#/Download

Up-regulated or higher (241):
OBSL1, SEC16A, GALNT11, AIF1, PDPN, EIF5B, SCAF11, NRP1, ACTG2, SLC1A1, SHCBP1, PRPF4, SOWAHC, TIMM9, OAS3, MS4A6A, SFTPD, RANBP2, JRKL, NOX4, ARHGAP6, KPNB1, MGLL, IL6R, PDGFC,
BPHL, GEMIN6, DES, AXL, SLC47A1, TMEM255A, PTGIS, ISG15, NMU, ADGRF5, CADM1, TFF3, SLCO2B1, HOPX, ESR1, HOXC6, XPO7, RBM3, KMO, RACGAP1, FGD6, ADAP2, LY96, SCNN1A, BARD1,
IGF1, CHN2, CKAP4, PLAC8, SLC16A4, HERC5, ARL5A, MX1, SLC39A8, PAPSS2, TNFSF10, HS3ST1, PLBD1, THBS4, TM9SF3, ZNF721, TCTA, OSBPL10, S100A8, RAMP1, EPN2, TSPAN1, ALDH2, S100A7, CTSE,
SLURP1, TSPAN8, GIMAP4, GAP43, TGFBI, COPS7A, GNG10, RPS26, LST1, CFI, DSG1, AMACR, SORL1, DEGS1, MS4A4A, NDNF, GNPTAB, CLOCK, CDH6, CHL1, SIGLEC1, VAMP8, PLS3, FAM120A, UBA1,
ZNF652, ARPC3, PUDP, DPP4, TIMM8B, PFDN4, NLGN4X, C7, MAOA, ELK3, PRC1, CTSH, CLTB, PTPA, MATN2, DTL, GIMAP6, EDNRA, MCOLN1, AQP3, EFNB2, NRIP1, IL13RA2, HOXA10, SPINK4,
FNBP1, DIP2A, IFIT1, FRZB, TXN, LIMS1, CD163, EPHA4, PTPN3, SLC44A4, VSIG4, MRPL57, SCEL, DCK, BMP4, LYZ, ECT2, LSM5, EAPP, MYH11, STAG2, MAGT1, SHROOM2, PRR11, CASP10,
LAMP3, ATP6V1G1, COMMD8, SEC62, C1QTNF3, FSD1, CREB5, PQBP1, FKBP14, MRPS2, DLC1, SLC3A1, ATP8B1, REEP1, CD93, ADAT1, SPOP, CCN1, MYLK, BIK, NR2F2, CRK, CASP2, UBE2E1, VPS28,
CEACAM5, TYROBP, PLA2G2A, FLRT3, SNX10, CSF1R, DAPK1, JPT1, ADRB2, RBMS1, CYBB, SFXN3, GTSE1, DBN1, LIPT1, RRM2, DEFB1, SAMD4A, HBB, EIF1AX, S100A2, AKAP12, F12, TRIM14, CIT,
CPVL, ZNF160, TSPYL1, CCR2, HSPB8, IFNAR2, CD302, PDZK1IP1, TXNDC9, FCGR2B, VCAN, MAFB, DCUN1D1, IL18, KLHL23, CXCL5, CLEC7A, PDZD2, CXCL14, ADA, GALNT6, COX7B, AOC1, CD1E, F13A1,
MFAP5, NUSAP1, ZMAT3, TOX3, KRT1, PAK1, CENPF, PXDN, IGFBP2, RUFY3, RAP1GAP2, GALNT3, AQP1, TGFA, PLN, EVI2A

Down-regulated or lower (245):
HMG20B, MAMLD1, GPX4, MFGE8, DDX3Y, MYLIP, AKR1B1, KRT5, CRISP3, CCL5, CD69, PEG10, CLCN7, PEG3, PUF60, RNH1, MYBPC1, IDI1, KRT14, GOLGA8A, DUSP2, FUT9, NRCAM, TM2D1, EPCAM,
PLPP2, AKR1C2, SUPV3L1, THOC1, SLC16A1, UGDH, AHSG, VTCN1, LGALS3BP, LMAN1, RIT1, GALC, SOX10, PGD, RGS20, ALDH6A1, STAP1, CCDC86, VEGFA, CHMP4A, UAP1, POU2AF1, FGG, AGT, PPOX,
SERPINI1, SPRY2, RRAS2, MT2A, KRT17, CCL4, GSDMB, ORM1, DLK1, MUC16, HNRNPA1, MCCC2, KLK5, MXI1, LEPR, SRGN, G6PD, RANBP1, PEPD, ZBTB5, ROPN1B, TRIM13, LXN, SAT1, GZMB,
FTH1, NQO1, CD9, RGS2, KDM5D, AGO3, EIF1B, ETNPPL, FAM107A, DNAJC6, MLPH, TSG101, MMP12, SLC38A1, APOB, LDHB, HSPH1, SLC7A11, AKR1C1, TF, LTF, NDRG2, SOX9, IRS2, KDM4C,
AHCYL1, GUSB, MT1HL1, GRB10, RRBP1, RPS4Y1, NPC2, CXCL13, MTA1, LPL, GCLC, IFNG, EFHD1, JUNB, PCNA, PLPP3, FZD5, LHPP, RASA1, DDIT4, S100P, CA2, CSRP1, PLCD1, IFRD1,
TALDO1, MAGEA3, STIMATE, CBLB, DDIT3, TTYH1, IER5, TSC22D3, PDE4DIP, NTS, TNNT1, KRT7, KRT15, ITIH2, DLD, VLDLR, HMOX1, SRC, CRABP2, TTN, ATF4, AZU1, SIGIRR, CYBA, CCL20,
CEACAM1, PHF10, MYB, MAGEA6, CP, TYMS, SLC14A1, GABRE, LRRC8B, PDE8B, S100A6, CGGBP1, CLDN7, CNN3, GABRP, ALB, NR2F1, FGA, FKBP1A, AKR1C3, PTP4A1, PAX5, BSG, CRLF1, COL15A1,
PRTN3, STC2, NUDT3, CDH1, AFP, PPP1R16B, BTG3, CD79A, CTH, NEBL, YES1, KLK6, TGIF1, ZDHHC13, TUBB4A, EPS8L2, GSR, IVNS1ABP, PSAT1, FGB, KLF9, HLA-DMA, AZGP1, HSPA1A, PENK,
DAAM2, SCPEP1, ANKRD12, TPD52L1, MAGOH, ELF3, GCLM, PLIN2, BEX1, ADCY2, ELANE, PLD3, KRT23, CD81, MFSD12, KCNN4, STATH, CA11, GSN, AUTS2, TECR, CYP4F3, AKR7A2, A2M, HERPUD1,
TRIP6, SERPINB2, DNAJB1, KRT81, DSP, MT1G, RSRP1, TRAM1, ERMP1, BAMBI, EIF1AY, SLC2A3, ATP6V0D1, KLC1, CHAC1, CPS1, MT1X, DNAJC12, TSPAN3, IKZF1

Set: Fursultiamine
